Set: BRD-K11634954_-666_HEPG2_6.0_h_10.0_um
Species: Homo sapiens
Database: Harmonizome dataset LINCS L1000 CMAP Signatures of Differentially Expressed Genes for Small Molecules
Set type: small molecule perturbation
Association: gene-small molecule associations by differential expression of gene following small molecule perturbation
Measurement: gene expression by L1000 assay

Increased expression (43):
- 1060P11.3
- ACSL3 (acyl-CoA synthetase long chain family member 3)
- ARMCX2 (armadillo repeat containing X-linked 2)
- ARMCX6 (armadillo repeat containing X-linked 6)
- CASP10 (caspase 10)
- CFB (complement factor B)
- CHMP4A (charged multivesicular body protein 4A)
- CRISP3 (cysteine rich secretory protein 3)
- DDIT4 (DNA damage inducible transcript 4)
- DHCR7 (7-dehydrocholesterol reductase)
- EIF2AK1 (eukaryotic translation initiation factor 2 alpha kinase 1)
- FGG (fibrinogen gamma chain)
- HBB (hemoglobin subunit beta)
- HMG20B (high mobility group 20B)
- HMGCR (3-hydroxy-3-methylglutaryl-CoA reductase)
- HMGCS1 (3-hydroxy-3-methylglutaryl-CoA synthase 1)
- IRF4 (interferon regulatory factor 4)
- KCNJ16 (potassium inwardly rectifying channel subfamily J member 16)
- LY75 (lymphocyte antigen 75)
- MAGEA3 (MAGE family member A3)
- MAGEA6 (MAGE family member A6)
- MAGED1 (MAGE family member D1)
- ME1 (malic enzyme 1)
- MLPH (melanophilin)
- MSMO1 (methylsterol monooxygenase 1)
- NEFH (neurofilament heavy chain)
- PLA1A (phospholipase A1 member A)
- POSTN (periostin)
- PRAME (PRAME nuclear receptor transcriptional regulator)
- RARRES1 (retinoic acid receptor responder 1)
- RHOBTB3 (Rho related BTB domain containing 3)
- RNASE4 (ribonuclease A family member 4)
- RRAGD (Ras related GTP binding D)
- SC5D (sterol-C5-desaturase)
- SCD (stearoyl-CoA desaturase)
- SCGB1D2 (secretoglobin family 1D member 2)
- SQLE (squalene epoxidase)
- TFAP2A (transcription factor AP-2 alpha)
- TNFSF10 (TNF superfamily member 10)
- TNFSF4 (TNF superfamily member 4)
- TRIB3 (tribbles pseudokinase 3)
- VTCN1 (V-set domain containing T cell activation inhibitor 1)
- WFS1 (wolframin ER transmembrane glycoprotein)

Decreased expression (41):
- MCL1 (MCL1 apoptosis regulator, BCL2 family member)
- PHLDA1 (pleckstrin homology like domain family A member 1)
- ENO1 (enolase 1)
- ID3 (inhibitor of DNA binding 3)
- SHB (SH2 domain containing adaptor protein B)
- THBS1 (thrombospondin 1)
- FLRT2 (fibronectin leucine rich transmembrane protein 2)
- ZFAND5 (zinc finger AN1-type containing 5)
- TAGLN2 (transgelin 2)
- ARHGDIA (Rho GDP dissociation inhibitor alpha)
- GEM (GTP binding protein overexpressed in skeletal muscle)
- SOX4 (SRY-box transcription factor 4)
- C6orf62 (chromosome 6 open reading frame 62)
- VAMP3 (vesicle associated membrane protein 3)
- F3 (coagulation factor III, tissue factor)
- FGFBP1 (fibroblast growth factor binding protein 1)
- EFEMP1 (EGF-like fibulin extracellular matrix protein 1)
- MKNK1 (MAPK interacting serine/threonine kinase 1)
- BSG (basigin (Ok blood group))
- ZNF586 (zinc finger protein 586)
- SIK1 (salt inducible kinase 1)
- SRSF5 (serine and arginine rich splicing factor 5)
- TGFBR2 (transforming growth factor beta receptor 2)
- WWTR1 (WW domain containing transcription regulator 1)
- DKK3 (dickkopf Wnt signaling pathway inhibitor 3)
- FBN2 (fibrillin 2)
- FHL1 (four and a half LIM domains 1)
- ADIRF (adipogenesis regulatory factor)
- KLF6 (KLF transcription factor 6)
- CLPTM1 (CLPTM1 regulator of GABA type A receptor forward trafficking)
- YWHAE (tyrosine 3-monooxygenase/tryptophan 5-monooxygenase activation protein epsilon)
- ID4 (inhibitor of DNA binding 4)
- HTRA1 (HtrA serine peptidase 1)
- NFIB (nuclear factor I B)
- CD44 (CD44 molecule (IN blood group))
- ENPP2 (ectonucleotide pyrophosphatase/phosphodiesterase 2)
- CTSC (cathepsin C)
- CCN1 (cellular communication network factor 1)
- SDC4 (syndecan 4)
- ID1 (inhibitor of DNA binding 1)
- MAT2A (methionine adenosyltransferase 2A)
